Set: AXL knockdown 96h HEPG2
Species: Homo sapiens
Database: Enrichr library L1000 Kinase and GPCR Perturbations
Set type: genes differentially expressed after knockdown, knockout, mutation or overexpression of the named gene
Resource: https://clue.io/

Up-regulated or higher (300):
AAR2, ACKR2, ACOX1, ACSM5, ACVRL1, AHDC1, AJAP1, ALPI, AMBRA1, AP5Z1, APOC1, APOM, ARL4D, ARMH3, ARNT, ASB13, ATG12, BDKRB1, BICDL1, BIN2, BIRC3, BLM, BOLA1, BRD8, BRSK2,
BTAF1, C10orf95, CASP10, CCDC71, CCL19, CCL2, CD1A, CD1C, CD37, CD44, CDH3, CDK10, CDK13, CEACAM4, CENPC, CEP41, CES2, CFLAR, CGGBP1, CHAF1B, CHAT, CLASRP, CLCN7, CNGB1, COL11A2,
COQ10B, CREB5, CRYBB3, CSF1, CTNNBL1, CYP2D6, DCTN4, DDX46, DECR2, DENND2A, DENND4C, DHRS12, DNAAF5, DNASE1, DNM1, DNPEP, DNTT, DOCK3, DOK1, DOP1B, DRICH1, DYM, DYNC2I1, EBP, EFHC2,
EHHADH, ELOVL4, ELOVL5, ELP6, ERCC6L, FAM13B, FAM204A, FAM20B, FAM76A, FER, FGF21, FGF8, FLJ20712, FRAS1, GAST, GATA3, GDF15, GEMIN8, GFUS, GGCX, GJA5, GJD2, GNPTAB, GP6, GPC1,
GPLD1, GPR4, GPR75, GRHPR, GRIK5, GRINA, GRK3, GTF3C1, GTPBP1, H3C8, HBP1, HEG1, HERC4, HIF1A, HNF1A, HS6ST1, ICOSLG, IDH1, IFT38, IGLJ3, IKZF1, INSIG1, INSL5, INTS15, ISOC2,
KCND3, KCNJ5, KHK, KIAA0753, KIF5A, KLF17P1, KLHDC10, LHX6, LIMK1, LMAN2, LOC100131510, LOC100506571, LOC220077, LYRM2, MAGIX, MAML1, MAP3K10, MAP3K11, MAP7, MAPK8IP1, MARCHF7, MASP2, MAST1, METTL8, MEX3C,
MINDY2, MMP17, MMRN2, MSANTD2, MSMB, MTCL2, MZB1, NAA40, NAGA, NCBP1, NDST1, NEK9, NELL1, NEU2, NEUROD6, NEUROG1, NEUROG3, NIPBL, NLGN3, NLK, NPHS1, NPY1R, NRSN2, NUDT1, OGFR,
OR3A1, ORAI2, ORC4, OTOR, PCBP2, PCDHA9, PCNT, PDCD1, PDCL, PDE6A, PGAP3, PIAS1, PIK3R5, PITX3, PNMA3, PNMT, POU6F2, PPP1R37, PPP6R1, PRKCQ, PRPF4, PRPF40A, PRSS21, PSENEN, RAB38,
RAB5A, RANBP17, RANGAP1, RASL11B, RBM48, RBM5, REG1CP, REL, RNF5, RPL30, RTEL1, RUFY3, RUNX1, RUNX2, SERTAD2, SGSM3, SH2D4A, SIAH1, SIK2, SLAMF7, SLC12A4, SLC13A3, SLC17A1, SLC17A3, SLC1A3,
SLC22A7, SLC25A42, SLC30A1, SLC49A3, SLC6A11, SLC7A10, SMAD2, SMG7, SMUG1, SNX1, SNX19, SORBS3, SOX1, SP140L, SPAST, SPIDR, SQOR, SSBP2, STAG3L1, STIMATE, SYT12, TAF1C, TAOK2, TASL, TBC1D30,
THAP3, TMCC1, TMEM151B, TMEM74B, TMEM80, TMSB4Y, TNNI3, TNR, TPSG1, TRIP11, TRPV5, TTF1, TUBA3D, TUSC2, UBA6, UBE2B, UBR2, UBXN4, UNC5C, USPL1, VAV1, VPS35L, WAC, WDR7, WNT3,
WNT4, WNT5A, WWOX, YIPF4, ZCCHC10, ZFAND3, ZFP64, ZIC4, ZKSCAN5, ZMYM3, ZNF12, ZNF133, ZNF221, ZNF304, ZNF322P1, ZNF408, ZNF552, ZNF587, ZNF606, ZNF613, ZNF747, ZNF764, ZNF770, ZNF813, ZNF839

Down-regulated or lower (300):
GLRA1, PPP2R5A, EIF1, RPL27, MBTD1, TAS2R9, STK38, TLL1, COIL, MYO15A, OXCT2, NIN, C17orf75, PCNX4, RBM15, CACNB1, GIMAP4, ARHGEF11, ZNF174, NME1, SPDL1, ARAP2, ATP5F1C, MROH9, POU3F1,
MTNR1B, HCRT, MAPK1IP1L, OR1D2, RPS23, RSU1, RPS18, GYPA, ZBTB14, IGLL1, NPRL3, APEX2, CHST4, MAPKAPK5-AS1, POFUT2, CCR3, WDR59, DDX50, AKIRIN2-AS1, TPD52, PPT1, CHMP2B, PRKAG2, POPDC3, GP5,
SLC23A2, WWP2, CHST3, PRUNE2, NXF3, APP, ARPC5, PDE6H, GYPB, CABP2, PARN, DCAF7, EFCAB11, SLC26A10P, ANKRD36BP2, CCDC25, SPATA1, RPL22, B4GALT1, SAGE1, POU2F3, BBS7, ACSL6, DRG2, NBR1,
TMEM238L, TAF15, OPRL1, PSME3, MRE11, SLC39A1, AP4S1, MT1M, CIAPIN1, LARP4, NLGN4X, PDK3, ZSCAN16, SNRPF, NALF1, AARSD1, CCDC134, NPY2R, NAP1L1, ASMT, MTMR8, WDR11, C11orf21, COL19A1, TP53AIP1,
ERMAP, ZFHX4, KRT8P12, IL17B, ZNF550, GTPBP3, NACA2, FZD9, MLANA, PLXDC1, TIMM8A, ST8SIA4, RAPSN, PSMD11, CXADR, B9D1, FAM90A1, ASB8, RPL41, METTL13, GPR12, LINC00328, EIF5, KCNH2, MYLK3,
GNAT1, UTP18, KHDC1L, SLC1A5, DNAH3, PIK3CB, PACC1, OTUD7B, MTHFSD, HTT, HADHB, ZNF556, RAB4B, ANKRD12, SOX30, SOSTDC1, VASH1, PLK4, EEF1A1, VAPA, PPP2R5C, GNPAT, LINC00652, WSB1, TAS2R4,
PGAM2, CDC27, DNAJC12, CRLF2, LIMK2, ANKRD40, VPS13D, TRIB3, ARHGAP32, DYRK2, MYCT1, EML2, HEY1, PGAP4, GEMIN2, EPHA5, MAGEB2, CEMIP2, JPH2, RPS20, CARD8, WASF2, RNF19A, PLA2G2E, RASGRF1,
TEAD4, PPFIA4, BFSP2, MTHFR, OR7C1, MYL4, U2SURP, METTL3, ARHGAP24, TASP1, OS9, PSMD4, TUBD1, B3GALT5, M6PR, CSH2, LMX1B, ANXA2P3, GFER, MED8, GPR32, LOC57399, TRAV8-3, CLTC, FGF3,
PRAMEF10, TOX4, LOC100507424, TEX41, TPTE, ETV3, MIR600HG, HOXD12, IFNA2, MYOZ2, MCF2, PA2G4, PTPA, UBFD1, NUAK1, IGHV5-78, DUS2, PRSS22, CAV3, UPF3B, NUDCD3, ST8SIA2, SCIN, DOCK6, ASXL2,
ANP32B, CAMK2A, SLC17A6, TRBV10-2, KLF6, HCRTR2, FMO6P, CSH1, CNTN6, MFAP1, CAT, AARS1, CTRC, GTF2F2, CRACDL, CYP2A7P1, PRPH, CEACAM3, CNTNAP3B, PSMD12, EDNRB, OR2H2, CISD1, MFAP3, NDUFAF5,
CZIB, BAIAP2L2, PFKFB2, PPIP5K2, FOXC2, ZNRF4, ATF7IP, AOC2, MCM3AP, TRIB1, VWA1, OXA1L, RPL23A, MED9, GAB1, FAIM, CDC14A, GBA1LP, TOP3A, ADAM28, ADGRB3, LILRA1, DCTN5, DDR1-DT, OPRD1,
FOXO1, RPIA, USH1C, BTN2A3P, GPRASP3, FSTL4, COX11, CBL, PLCG1, TNK2, CAPRIN2, KLK12, GGA2, KCNH1, PSG9, USH2A, SLC25A21, CDKL5, ATP2A1, DAB1, PIK3CD, SMIM2, TRIM68, RPL7, SYCP1
